Organism: Homo sapiens
Source: Enrichr library RNAseq Automatic GEO Signatures Human
Set type: genes differentially expressed between conditions of a GEO RNA-seq study

Up-regulated or higher (250):
ABCB7, ABHD2, AC004556.1, AC009336.19, ACHE, ACO1, ACOT11, ACSL1, ACSS2, ADAMTS16, ADGRE5, ADRA1D, AJAP1, AK3, AK4, AKAP7, ALPG, ALPP, ALS2CL, AMOTL1, APLN, APOBEC3B, ARHGAP31, ARHGAP40, ARID5A,
ARRB1, ARSL, ASMTL, ATP8B3, B3GNT7, BAG3, BEX1, BEX5, BHLHE41, CASP3, CCDC85B, CCNA1, CD44, CDA, CDC14B, CEACAM1, CEACAMP11, CHPF, CHST2, CHST7, CLIC1, CLIP2, COPB1, COPB2, COPG1,
CORO2A, CORO7, CPT1A, CTB-25J19.1, CTDSPL, CTSK, CYP2B6, DAP3, DLL3, DPPA2, DSEL, DTX2, DUSP8, DUX4L8, DYSF, EDEM1, ELF4, EML2, ENSA, EOLA2, ESYT2, ETV5, EXOC3L2, FGD5, FLOT1,
FXYD5, GALNT8, GBX2, GDF15, GLTP, GMPPA, GNG11, GPR37, GRAMD1A, GXYLT1P3, H2AJ, HEY2, HLA-E, HMGCR, HMGCS1, HSPA2, IDS, IER3, IFITM2, IGFBPL1, IGSF8, IQSEC2, ISLR2, ITGA9, ITIH5,
JAK1, KDM4E, KHDC1L, KIAA0930, KIFC3, KIR3DX1, KLHL4, KRT8, LACTB, LAMC1, LCP1, LDB2, LDOC1, LEFTY2, LEUTX, LMNA, LSS, LZTS1, MARS2, MBD3L2, MBD3L3, MMP17, MOSPD1, MPP1, MRPL57,
MRPS6, MSMO1, MSN, MTM1, MVD, MYO1F, MYO9B, MYORG, NADSYN1, NAP1L2, NDUFB11, NES, NFASC, NHSL2, NKX3-2, NLRC5, NMNAT1P3, NODAL, NPY1R, NQO1, NRROS, OAT, OSCAR, P2RY1, PADI2,
PDE6G, PDK1, PDP1, PDP2, PER1, PGPEP1, PHLDA2, PHLDB2, PIN4, PJA1, PLA2G3, PLAU, PLCD1, PLXND1, PPP1R13L, PRAMEF12, PRAMEF14, PREX2, PSG1, PSG4, PYGL, RAB31, RAB7A, RBMX2, RFLNB,
RHOH, RP11-114H24.2, RP11-321E2.10, RP11-321E2.13, RP11-432M8.11, RP11-432M8.13, RP11-432M8.17, RP11-432M8.8, RP11-432M8.9, RP11-554D14.4, RP11-735A19.2, RP2, RPL23AP82, RPL29P11, RPL7P46, RRBP1, RRM2B, SAP18, SARDH, SATB2, SC5D, SCIN, SEC13, SEC24A, SEPTIN5,
SETD4, SLC16A5, SLC22A23, SLC2A1, SLC39A7, SLC43A2, SLC5A2, SLC6A6, SLC7A14, SLC9A7, SLFN11, SMIM10L2B, SNPH, SOCS1, SORCS3, SOX4, SQLE, SQSTM1, SSTR1, SSU72L4, SUCLG2, SUN2, SYNM, TBC1D3C, TBC1D3F,
TBX15, TCERG1L, TIPE1, TMEM185A, TMEM214, TMT1A, TNC, TNFSF9, TRAF3IP2, TRIM43, TRIM43B, TRIM43CP, TRIM49, TRIM49C, TRIM53AP, TRIM64B, TRIM64DP, TUBB2A, TUBB2B, UAP1L1, VWC2, WIPI1, Z95704.3, ZSCAN2, ZSCAN4

Down-regulated or lower (250):
MAPK10 DNMBP FAM86DP NHSL1 PCF11 EGR1 WDR76 SEMA6D PKLR CCDC136 MEST MCOLN3 F8 TP53BP2 MALL KIT TACC2 APC2 FGFR1 CISD2 CAVIN4 CBX2 SLC6A8 RGMA DCAF12L1
DGCR8 CA11 MIR1915HG ZNF711 CASP8AP2 PPIL3 FBXO2 CD151 TET3 CHD1L PCM1 CHP2 DYNC2I2 RNF130 FHOD3 ERAP1 PATZ1 TIMELESS UBXN2B ASS1 ZFTA SAMHD1 COCH GMPPB KAT6B
PAIP1 CCDC177 EML1 UBE2L6 PKDCC PTPN13 FAM111A RHOU CAMTA2 PTPN4 TRPM3 TMEFF1 TTYH1 DRC4 NR1D2 GPR153 PCDHA2 SLC6A10P FAT4 PARD3B IRAK1BP1 SACK1H FAT1 AKNA KLF11
ZSCAN12 ECHDC2 TSSC2 LAMA5 THBS4 CTD-2561J22.2 DGLUCY CREBBP TFDP2 ADGRL2 ZNF507 NAV1 FST KLHL23 NGRN NAB2 EPHA4 OGG1 ZNF22 SOX21 PLEKHB1 SHMT2 SMOC1 TEAD2 TOX3
EPB41 CDH24 RHBDL3 RND2 ZNRF1 ABCA1 ELP4 COL9A1 ANK2 PRKACB VWF MYCL ARHGAP35 TSPAN6 USP6NL LINGO1 FXYD6 DLK1 FAM50B BNIPL ZNF84 USP49 SMAD4 STAG1 LRRN1
ARNT2 RBM8A INAVA ZNF677 GREB1L EML5 SLC38A3 PWP2 PDE7A SLC6A9 SPTB NNAT GLIS3 RBMS1 ATF5 ZNF292 SHISA3 POLD3 OTX2 MFAP4 ANAPC16 MYB ZNF33B VEGFA FAR2P2
NCOA5 TAF4 PRELID3B METAP1D CCDC88C CPZ TWSG1 SLC1A4 CCDC138 CEBPG LIN28B OXCT2P1 RAB6B HAPLN1 GPRC5C MICAL1 CWC22 SREBF1 DNAJC10 ECEL1P2 RAD50 ALPK3 RCOR2 FGFR3 PALLD
ASPH TYRO3 CSRP1 LHX5 LRP2 TXNIP AC141586.5 C6orf141 FRY SLC7A11 PLEKHG4 BAZ1B ROBO1 UGGT2 TLK2 HNRNPM MFHAS1 LRATD2 TJP3 AFDN MAP4K4 ERP29 ZFP42 IDUA PREPL
SLC39A6 TRIM24 C1orf21 TBC1D24 KRT19 PAN3 LRRC8B CYB5R2 TFCP2 HTATSF1 ZNF37BP TP53I11 NPHP4 PERP LDLRAD3 EPHB2 HUNK ID4 KCNK12 DTX4 SGPL1 COMMD6 DDIT4 ALMS1 ZNF544
LIX1 FZD8 NTN1 MAP4K5 GNAS CEMIP2 COL9A3 ARHGEF19 SALL4 ACOT2 SOX11 ZNF767P STOM TRIM33 MYO10 EME2 U2AF2 SYNGR3 GDPD2 CHD7 NOTCH3 CTNND2 VCAM1 TCF3 SDHAP3

Set: Variation Embryonic Lines Impacts GSE102311 1
Study: GSE102311
